Gene list: GSE207512,GSE207515 1 V 2 ACETYLCYSTEINE MOUSE
Species: Mus musculus
Database: Enrichr library RummaGEO DrugPerturbations 2025
Study: GSE207512, GSE207515
Set type: genes differentially expressed after treatment with a drug or compound
Resource: https://rummageo.com/

Up-regulated or higher (8):
Fcho2, Zfyve1, Wt1, Clk1, Rps6ka5, Pde4d, Iqcg, Txnip

Down-regulated or lower (27):
- Acap2 (ArfGAP with coiled-coil, ankyrin repeat and PH domains 2)
- Apeh (acylpeptide hydrolase)
- Apoa1 (apolipoprotein A-I)
- Arpin (actin-related protein 2/3 complex inhibitor)
- Cfap299 (cilia and flagella associated protein 299)
- Cps1 (carbamoyl-phosphate synthetase 1)
- Far1 (fatty acyl CoA reductase 1)
- Foxk2 (forkhead box K2)
- Galr1 (galanin receptor 1)
- Gbf1 (golgi-specific brefeldin A-resistance factor 1)
- Hk2 (hexokinase 2)
- Icmt (isoprenylcysteine carboxyl methyltransferase)
- Kpna6 (karyopherin subunit alpha 6)
- Mavs (mitochondrial antiviral signaling protein)
- Mogs (mannosyl-oligosaccharide glucosidase)
- Nadk (NAD kinase)
- Or13g1 (olfactory receptor family 13 subfamily G member 1)
- Ptpn11 (protein tyrosine phosphatase, non-receptor type 11)
- Rnf10 (ring finger protein 10)
- Rps6ka4 (ribosomal protein S6 kinase A4)
- Sec24b (SEC24 homolog B, COPII coat complex component)
- Slurp2 (secreted Ly6/Plaur domain containing 2)
- Spesp1 (sperm equatorial segment protein 1)
- Stimate (STIM activating enhancer)
- Thap12 (THAP domain containing 12)
- Timm29 (translocase of inner mitochondrial membrane 29)
- Upf1 (UPF1 RNA helicase and ATPase)
